# BRD-K50140147_NVP-TAE684_HME1_24_h_0.04_um

Organism: Homo sapiens
Source: Harmonizome dataset LINCS L1000 CMAP Signatures of Differentially Expressed Genes for Small Molecules
Set type: small molecule perturbation
Association: gene-small molecule associations by differential expression of gene following small molecule perturbation
Measurement: gene expression by L1000 assay

Increased expression (87):
- 1060P11.3
- ABCC3 (ATP binding cassette subfamily C member 3)
- ACTN1 (actinin alpha 1)
- ADAMTS5 (ADAM metallopeptidase with thrombospondin type 1 motif 5)
- ANXA1 (annexin A1)
- AOX1 (aldehyde oxidase 1)
- ASS1 (argininosuccinate synthase 1)
- BCL11A (BCL11 transcription factor A)
- BCL6 (BCL6 transcription repressor)
- BHLHE41 (basic helix-loop-helix family member e41)
- BTG1 (BTG anti-proliferation factor 1)
- C1S (complement C1s)
- CAMLG (calcium modulating ligand)
- CCN1 (cellular communication network factor 1)
- CCN2 (cellular communication network factor 2)
- CEMIP (cell migration inducing hyaluronidase 1)
- CTSB (cathepsin B)
- CTSK (cathepsin K)
- DSE (dermatan sulfate epimerase)
- DUSP1 (dual specificity phosphatase 1)
- DUSP4 (dual specificity phosphatase 4)
- EGFR (epidermal growth factor receptor)
- EGR1 (early growth response 1)
- EMP1 (epithelial membrane protein 1)
- EMX2 (empty spiracles homeobox 2)
- ESR1 (estrogen receptor 1)
- F13A1 (coagulation factor XIII A chain)
- FBN2 (fibrillin 2)
- FCGBP (Fc gamma binding protein)
- GOLT1B (golgi transport 1B)
- GPNMB (glycoprotein nmb)
- GREM1 (gremlin 1, DAN family BMP antagonist)
- GRN (granulin precursor)
- GSDME (gasdermin E)
- H2AC25 (H2A clustered histone 25)
- H2BC5 (H2B clustered histone 5)
- HBP1 (HMG-box transcription factor 1)
- HDAC9 (histone deacetylase 9)
- HLA-E (major histocompatibility complex, class I, E)
- HOXA10 (homeobox A10)
- IFI27 (interferon alpha inducible protein 27)
- IFITM1 (interferon induced transmembrane protein 1)
- IGFBP2 (insulin like growth factor binding protein 2)
- IGFBP7 (insulin like growth factor binding protein 7)
- IRS2 (insulin receptor substrate 2)
- ITGAV (integrin subunit alpha V)
- ITM2B (integral membrane protein 2B)
- LAMA3 (laminin subunit alpha 3)
- LAMC2 (laminin subunit gamma 2)
- LOC100505650
- LTBP2 (latent transforming growth factor beta binding protein 2)
- MAN1A1 (mannosidase alpha class 1A member 1)
- MMP7 (matrix metallopeptidase 7)
- MXRA5 (matrix remodeling associated 5)
- NDRG1 (N-myc downstream regulated 1)
- NONO (non-POU domain containing octamer binding)
- NT5E (5'-nucleotidase ecto)
- P4HTM (prolyl 4-hydroxylase, transmembrane)
- PAX8 (paired box 8)
- PLAGL1 (PLAG1 like zinc finger 1)
- PLEKHA5 (pleckstrin homology domain containing A5)
- PSAP (prosaposin)
- PTGER4 (prostaglandin E receptor 4)
- QARS
- RNASET2 (ribonuclease T2)
- RND3 (Rho family GTPase 3)
- SAT1 (spermidine/spermine N1-acetyltransferase 1)
- SEMA3C (semaphorin 3C)
- SERINC1 (serine incorporator 1)
- SERPING1 (serpin family G member 1)
- SGK1 (serum/glucocorticoid regulated kinase 1)
- SNHG32 (small nucleolar RNA host gene 32)
- SOD2 (superoxide dismutase 2)
- SOX4 (SRY-box transcription factor 4)
- SPATA20 (spermatogenesis associated 20)
- SPOCK1 (SPARC (osteonectin), cwcv and kazal like domains proteoglycan 1)
- SQSTM1 (sequestosome 1)
- SSPN (sarcospan)
- TFPI2 (tissue factor pathway inhibitor 2)
- TKT (transketolase)
- TNFAIP2 (TNF alpha induced protein 2)
- TNFSF10 (TNF superfamily member 10)
- TPP1 (tripeptidyl peptidase 1)
- TSC22D3 (TSC22 domain family member 3)
- TUBA1A (tubulin alpha 1a)
- VAT1 (vesicle amine transport 1)
- VAV3 (vav guanine nucleotide exchange factor 3)

Decreased expression (71):
ACTA1 DNAJC12 TACC3 IDI1 AURKA FASN POSTN TNNC1 ENO3 EPCAM SRM CENPA TTN MB TOX3 NEB HMGCS1 THAP11 CKM PSMD11 TNNI2 MALL CDC42 ZBTB18 AZGP1
PBK POP4 KIF5B SERPINA1 SCD RANBP1 DCLK1 AGR2 THBS4 TPSB2 HLA-DPA1 TPSAB1 IGL DLGAP5 BUB1 KIF20A BIRC5 DBF4 SORL1 USP13 TSPAN13 DHCR7 SCARB1 ODC1 TSPAN8
DLK1 SAMSN1 RAD51C KIF18B CENPE UAP1 CCL19 FABP7 ACSL1 UBE2S PLK1 PLS1 QDPR LPL MAP7 CCNA2 MSMO1 GYG1 ME1 LIMCH1 INSIG1
